Organism: Homo sapiens
Source: Harmonizome dataset LINCS L1000 CMAP Signatures of Differentially Expressed Genes for Small Molecules
Set type: small molecule perturbation
Association: gene-small molecule associations by differential expression of gene following small molecule perturbation
Measurement: gene expression by L1000 assay

Increased expression (129):
- 1060P11.3
- A2M (alpha-2-macroglobulin)
- ADAMDEC1 (ADAM like decysin 1)
- ADD3 (adducin 3)
- ADI1 (acireductone dioxygenase 1)
- AKR1C1 (aldo-keto reductase family 1 member C1)
- ANKHD1 (ankyrin repeat and KH domain containing 1)
- APOD (apolipoprotein D)
- ATF3 (activating transcription factor 3)
- ATP1B1 (ATPase Na+/K+ transporting subunit beta 1)
- ATP2B1 (ATPase plasma membrane Ca2+ transporting 1)
- ATP6V0B (ATPase H+ transporting V0 subunit b)
- BCL2A1 (BCL2 related protein A1)
- BTG3 (BTG anti-proliferation factor 3)
- C1orf54 (chromosome 1 open reading frame 54)
- C6orf62 (chromosome 6 open reading frame 62)
- CCN2 (cellular communication network factor 2)
- CD24 (CD24 molecule)
- CD52 (CD52 molecule)
- CD59 (CD59 molecule (CD59 blood group))
- CD99 (CD99 molecule (Xg blood group))
- CDH1 (cadherin 1)
- CKB (creatine kinase B)
- CLC (Charcot-Leyden crystal galectin)
- CLIC4 (CLIC family member 4)
- CLIC5 (CLIC family member 5)
- CPB1 (carboxypeptidase B1)
- CRYAB (crystallin alpha B)
- CSRP2 (cysteine and glycine rich protein 2)
- CSTA (cystatin A)
- CXCL14 (C-X-C motif chemokine ligand 14)
- CYRIA (CYFIP related Rac1 interactor A)
- DCN (decorin)
- DLC1 (DLC1 Rho GTPase activating protein)
- DLD (dihydrolipoamide dehydrogenase)
- DNAJB1 (DnaJ heat shock protein family (Hsp40) member B1)
- EMP1 (epithelial membrane protein 1)
- ETS2 (ETS proto-oncogene 2, transcription factor)
- FASTKD5 (FASTK mitochondrial RNA regulator 5)
- FBXO11 (F-box protein 11)
- FEM1B (fem-1 homolog B)
- FN1 (fibronectin 1)
- G0S2 (G0/G1 switch 2)
- G3BP1 (G3BP stress granule assembly factor 1)
- GGH (gamma-glutamyl hydrolase)
- GLS (glutaminase)
- GPM6B (glycoprotein M6B)
- GPNMB (glycoprotein nmb)
- GPRC5B (G protein-coupled receptor class C group 5 member B)
- GSN (gelsolin)
- GSTA1 (glutathione S-transferase alpha 1)
- GTPBP8 (GTP binding protein 8)
- HLA-DQA1 (major histocompatibility complex, class II, DQ alpha 1)
- HOXA5 (homeobox A5)
- HPRT1 (hypoxanthine phosphoribosyltransferase 1)
- HSPA13 (heat shock protein family A (Hsp70) member 13)
- ID1 (inhibitor of DNA binding 1)
- ID2 (inhibitor of DNA binding 2)
- ID3 (inhibitor of DNA binding 3)
- ID4 (inhibitor of DNA binding 4)
- IFI27 (interferon alpha inducible protein 27)
- IGF1 (insulin like growth factor 1)
- IGF1R (insulin like growth factor 1 receptor)
- IL1RAP (interleukin 1 receptor accessory protein)
- JAG1 (jagged canonical Notch ligand 1)
- KIF5B (kinesin family member 5B)
- KLF10 (KLF transcription factor 10)
- KLHL7 (kelch like family member 7)
- KRT14 (keratin 14)
- KRT4 (keratin 4)
- KRT5 (keratin 5)
- KRT6B (keratin 6B)
- LGALS2 (galectin 2)
- LGALS3BP (galectin 3 binding protein)
- LSP1 (lymphocyte specific protein 1)
- LTB (lymphotoxin beta)
- LUM (lumican)
- MAFB (MAF bZIP transcription factor B)
- MMP9 (matrix metallopeptidase 9)
- MSMB (microseminoprotein beta)
- NANS (N-acetylneuraminate synthase)
- NDRG2 (NDRG family member 2)
- NEFH (neurofilament heavy chain)
- NR4A1 (nuclear receptor subfamily 4 group A member 1)
- NR4A3 (nuclear receptor subfamily 4 group A member 3)
- NRIP1 (nuclear receptor interacting protein 1)
- OAT (ornithine aminotransferase)
- OLFM4 (olfactomedin 4)
- PAPOLA (poly(A) polymerase alpha)
- PCK1 (phosphoenolpyruvate carboxykinase 1)
- PCP4 (Purkinje cell protein 4)
- PELI1 (pellino E3 ubiquitin protein ligase 1)
- PLEKHB2 (pleckstrin homology domain containing B2)
- PLEKHF2 (pleckstrin homology and FYVE domain containing 2)
- PPM1B (protein phosphatase, Mg2+/Mn2+ dependent 1B)
- PRG2 (proteoglycan 2, pro eosinophil major basic protein)
- PRKAR2B (protein kinase cAMP-dependent type II regulatory subunit beta)
- RGCC (regulator of cell cycle)
- RNF11 (ring finger protein 11)
- S100A1 (S100 calcium binding protein A1)
- S100A10 (S100 calcium binding protein A10)
- SELENBP1 (selenium binding protein 1)
- SELENOP (selenoprotein P)
- SERPINB2 (serpin family B member 2)
- SERPINF1 (serpin family F member 1)
- SGK1 (serum/glucocorticoid regulated kinase 1)
- SH3BGR (SH3 domain binding glutamate rich protein)
- SKP1 (S-phase kinase associated protein 1)
- SLIT2 (slit guidance ligand 2)
- SNAI2 (snail family transcriptional repressor 2)
- SOX4 (SRY-box transcription factor 4)
- SPARC (secreted protein acidic and cysteine rich)
- STK17B (serine/threonine kinase 17b)
- TEK (TEK receptor tyrosine kinase)
- TIMP3 (TIMP metallopeptidase inhibitor 3)
- TM4SF1 (transmembrane 4 L six family member 1)
- TMPO (thymopoietin)
- TMSB15A (thymosin beta 15A)
- TNNI2 (troponin I2, fast skeletal type)
- TSPAN13 (tetraspanin 13)
- TSPAN6 (tetraspanin 6)
- TUBA1A (tubulin alpha 1a)
- TUSC3 (tumor suppressor candidate 3)
- UGCG (UDP-glucose ceramide glucosyltransferase)
- UGT2B17 (UDP glucuronosyltransferase family 2 member B17)
- USP1 (ubiquitin specific peptidase 1)
- USP33 (ubiquitin specific peptidase 33)
- VGLL4 (vestigial like family member 4)
- YWHAE (tyrosine 3-monooxygenase/tryptophan 5-monooxygenase activation protein epsilon)

Decreased expression (89):
KIAA0485 ABCA1 FBXO28 PPP1R10 MAP3K5 EDRF1 TRMT13 TIMM9 RALGAPA1 ELANE PTPN12 ZMYM2 PPARG MPHOSPH8 SPG11 KIF14 CPD KRT7 GOLGA8A TSPAN8 LAMA4 ZNF451 CDK12 RAB3GAP2 CCNF
CSNK2A2 NT5E RBM26 ZKSCAN1 MBNL2 HMGCS2 CEP192 RPL31 LOC100272216 FNBP4 H1-0 ETV5 CDC25B GTF2H2B BTAF1 ALOX5 SETDB1 NMT1 TRRAP CST1 VPS13B DENND2D GATM ATXN1 KCNN4
RNF128 PMS1 IGHM FNDC3B BAZ1A FRY FHL2 N4BP2L2 IRS2 PTPN2 CEMIP2 MTCL1 DHRS2 GSAP FOXD1 TUT7 JADE2 ANKRD36B PSPC1 SORL1 PXDN TASOR CNOT4 AVL9 BHLHE41
LYST C2CD5 CHD9 TCERG1 PHIP NFX1 NF1 CD58 PPFIBP2 DST ENOSF1 TPP2 RNMT CDCP1

Set: BRD-K53423944_6-[4-(3-chlorophenyl)piperazin-1-yl]-3-cyclohexylpyrimidine-2,4(1H,3H)-dione_HT29_6.0_h_10.0_um
